Gene list: A549 MC1568 10NM 72H
Species: Homo sapiens
Database: Enrichr library Sciplex Drug Perturbation Signatures 2025
Set type: genes differentially expressed after treatment with a drug or compound
Resource: https://jaspar.elixir.no/

Up-regulated or higher (500):
ABCC3 ABCC4 ABHD18 ABHD3 ACACB ACBD3 ADAM17 ADAMTS10 ADIPOR2 AFF4 AGFG1 AK1 AK3 AKAP13 AKR1B1 ANK3 ANKH ANKMY2 ANKRD11 ANXA4 ARF4 ARHGAP17 ARHGAP18 ARHGAP21 ARHGAP26
ARHGEF28 ARID1B ARID4B ARIH1 ARL5B ARPP19 ARSD ASXL2 ATL2 ATM ATOSA ATXN3 ATXN7 AVPI1 AXL B4GALT1 BAIAP2L1 BAZ2B BCAS3 BCAS4 BCL2L1 BCORL1 BMPR1A BMPR1B BNIP2
BRWD3 BTAF1 CACNA1D CACNA2D1 CAPN2 CAPZB CARMIL1 CASK CBFA2T2 CCNT1 CCNT2 CCPG1 CCSER2 CD151 CD55 CELF1 CHD1L CHD6 CHGB CHORDC1 CLIP2 CLIP4 CLOCK CNNM1 CNST
CNTN1 CNTNAP3 CNTNAP3B COL4A4 COL4A5 COPA CP CPEB4 CREB3L2 CRK CRTC3 CSGALNACT1 CSTPP1 CTNNA1 CUL3 CUX1 CYB5B CYSTM1 DCAF7 DCP1A DDAH1 DENND4C DIAPH2 DLG5 DLST
DNAAF9 DNAH14 DNAH5 DNM1 DNM1L DRC4 DSCAM DSTN DUSP4 DUSP5 ECE1 EGR1 EHBP1 EIF4G3 ELMO1 ELOF1 ENOSF1 ENSA ERBB3 ERMP1 ERN1 ERRFI1 ESYT2 ETNK1 ETS2
EVA1C EXOC6B FAM117B FAM120C FAM13B FAM222B FANCL FBXL20 FBXO11 FBXW4 FBXW7 FBXW8 FCGBP FCHSD2 FGA FGD6 FGL1 FHIT FILIP1 FN1 FNBP1L FOS FOSL1 FOXO1 FOXP1
FRMD3 G3BP1 G3BP2 GAB2 GABARAPL1 GABRB3 GIPC1 GNB5 GNE GOLM1 GOLPH3 GOPC GORASP2 GOSR1 GPATCH8 GPCPD1 GPRC5A GRAMD1A GRAMD1B GRK5 GSE1 GSPT1 GULP1 HEATR5A HELB
HERC4 HIF1A HIP1 HKDC1 HLA-E HM13 HNRNPF HPGD HSD17B14 HSPBAP1 IFT81 INPP4B INTS10 IQSEC2 IRS2 ITFG1 ITGA6 ITPRID2 JADE2 JAK1 JUP KANK1 KATNBL1 KCNH8 KCNK1
KCTD20 KDM7A KIFC3 KLF3 KLF5 KLHDC10 LACTB2 LGALS3BP LIMA1 LINGO2 LIPH LITAF LLGL2 LOC102724023 LPGAT1 LRBA LRCH1 LRMDA LRRFIP1 LTBR LYPLA1 MALT1 MAP2K1 MAP3K13 MAP3K14
MAP3K2 MAST4 MBNL2 MBTD1 MDM2 MEF2A MEF2D METTL15 MGLL MINDY2 MITF MKLN1 MORF4L2 MTDH MTHFD1L MUC5B MYH9 MYO18A MYO1D NAA25 NBEAL1 NBPF15 NCOA2 NCOA3 NDUFAF6
NECTIN2 NEDD4 NEK9 NEMF NFAT5 NIBAN2 NINL NIPSNAP2 NLN NOP58 NOSTRIN NPC1 NR1D2 NR4A1 NR4A2 NR4A3 NRAS NRDC NRG1 NSD3 NSMCE2 NSRP1 NTN4 NUDT9 NUFIP2
NUMB NUP160 NUP88 OGA OPHN1 ORAI2 PAN3 PAPPA PAQR5 PATJ PBRM1 PCED1B PCGF6 PCMTD1 PCNX1 PCNX2 PDE4D PDK4 PDLIM1 PEAK1 PECR PER2 PHF20 PHYKPL PI4KA
PKD1L2 PKN1 PLA2G4A PLA2R1 PLCH1 PLEKHA5 PLOD2 PON2 PPM1B PPP1R12B PPP2R3C PRKD1 PRKRIP1 PRPF3 PRR14L PSD3 PSME4 PTGR1 PTPRF PTPRK PUM1 RAB1A RAP1B RBFOX3 RBM39
RBMS1 RBMS2 RBPMS RC3H1 RERG RGS17 RHBDF2 RHOQ RIC1 RIOK3 RNF115 RNF145 RNPEP RORA RPL13A RPL15 RPS11 RPS13 RPS16 RPS3 RUFY2 S100PBP SAMD4A SCAMP5 SCMH1
SCN8A SCRN1 SEC31A SEL1L3 SEMA3C SENP5 SERINC5 SERPINB1 SH2B1 SH3PXD2A SHANK2 SIPA1L1 SIPA1L3 SIRT2 SKIL SLC22A23 SLC22A3 SLC25A16 SLC35D4 SLC36A4 SLC38A2 SLC38A9 SLC39A11 SLC45A4 SLC7A11
SLPI SMAD2 SMC6 SMIM44 SMYD3 SNRNP200 SNX24 SOCS4 SOS1 SPATA6L SQSTM1 SRC SRPK1 SSR2 ST3GAL1 ST6GAL2 STAT3 STK39 STRN STX5 STX8 SUPT5H SVIL SYAP1 SYNRG
SYTL2 TAF15 TAF2 TANC2 TANK TAOK1 TARBP1 TASP1 TBC1D8 TBCK TBL1X TBL1XR1 TET3 TFPI THRB THSD7A TIGAR TLK1 TM4SF20 TMCC1 TMEM161A TMEM220 TMEM245 TMEM263 TMEM65
TMEM87A TNFRSF10B TNFSF15 TNRC18 TNS3 TNS4 TOP6BL TP63 TPCN1 TPM3 TPM4 TRA2A TRIM56 TRIO TRPC1 TSG101 TSPAN15 TSTD2 TTC17 TTC19 TXN2 UBAP1 UBASH3B UBE2D3 UBE2H
UBE2V2 UBE2Z UBR4 UBXN7 UGDH UGGT2 ULK1 UNC13B USP21 USP36 USP40 USP53 VASP VCL VMP1 VPS13B VPS29 VSIG10 WASF2 WDFY2 WDR1 WDR26 WDR59 WDR70 WWOX
WWP1 XIAP XPO4 XRN1 YIPF4 YWHAQ YWHAZ YY1 ZBTB1 ZBTB20 ZBTB38 ZBTB4 ZDHHC21 ZFHX3 ZFP36L2 ZFX ZFYVE9 ZKSCAN1 ZMAT4 ZNF236 ZNF331 ZNF33A ZNF438 ZNF609 ZNF652

Down-regulated or lower (500):
CCT2, VPS72, WWTR1, DAG1, EPDR1, SLC12A2, IPO7, TNPO2, BAZ1B, MTUS1, FADS2, DPY19L1, CLTC, NR6A1, PBX1, POLR1A, TUBB, SORT1, SLC7A5, CTSB, MKI67, SMC4, ZFC3H1, LMAN1, CENPP,
KIF14, NMT1, HSPA9, HNRNPR, STRN3, P3H4, BRCA1, MARK3, SPPL2B, HP1BP3, KMT2C, RRAS2, SBF2, ILF3, RBBP4, NRCAM, IPO9, AOPEP, EPB41L2, TM4SF1, HNF1B, TRAPPC1, TGFBR2, SMG6, ITGB5,
RPS23, ECPAS, NFIA, GPC6, DOCK10, ATP2B1, POLA2, CYRIB, RHOBTB1, MBNL1, KRT8, LARP4B, CDC42BPB, FBXL17, CNOT4, SLCO3A1, CEP170, ADAM10, SLC9A1, SFMBT2, SPIDR, AKR1C2, CEACAM6, MUSK, EXOC6,
R3HDM2, RPL23, WDR62, LAPTM4B, KRT81, FLNB, IGF2BP3, NR3C1, PRELID2, ADGRG6, SRGAP1, GLIS3, POTEF, RBL1, SMARCA1, SNRNP40, UBL4A, AP3D1, ILF2, MTIF2, HSP90AB1, TANC1, ROCK1, NR2C1, LTBP1,
PDE6D, QSER1, SLC3A2, ABCC2, DNM2, SLTM, PLEKHA7, RAD51B, TKT, WASHC5, AP1S3, TMPRSS4, WNK1, ZSWIM6, KDELR1, TFPI2, ABTB2, SOCS5, SLC23A1, EEF1A2, IQGAP1, HACD2, HERC2, NUP153, RBFOX2,
ANLN, SAMD4B, NDUFS1, GINM1, FANCD2, CANX, PDCD11, SPTBN1, MEIS2, TLN1, SNRPB, KANSL1, SNX29, SRRM2, MAP7, MYL6, ICE2, SMG1, DICER1, YAF2, CHD7, PARK7, MPZ, RCOR1, SH3RF1,
CADM2, NUP205, DROSHA, NAMPT, KIF15, CSNK1A1, SPATS2, PSMD1, ABCC5, KRT18, GIGYF2, FTH1, PCDHB11, ASXL1, GALNT15, RPL29, IBTK, PTPRJ, ZMPSTE24, FAT1, ANO6, TMSB4X, MACF1, TFDP2, EXT1,
DNAJC5, SNTB2, LDHB, PMEPA1, IQCE, PARD3, PDE3A, ACTN4, LRP8, JMJD1C, MEGF9, EP300, MDN1, KDM2A, ZDHHC20, ATXN7L1, PLCB1, TM9SF4, EFNA5, BICD1, GPR39, SPPL2A, TRIM28, NUCKS1, MPG,
FANCA, ARHGAP35, MGST1, SNX14, PALLD, NUDC, CYFIP1, IL1R1, MED13L, PHGDH, UBE2O, TOP2B, PRRC2C, ST3GAL3, THOC2, PPP1R9A, S100A6, CKAP4, REV1, EML4, SEC11A, PPM1H, ACTG1, ZNF704, AUTS2,
CMIP, HSP90AA1, ANXA11, XPR1, POLR2L, PCLAF, LASP1, R3HDM1, OSGIN2, RRBP1, DIAPH3, CEP192, CXXC5, ECT2, PARN, MYO1E, EGLN1, VCP, LARP1, YWHAE, HDAC4, LIN9, AZIN2, PRR11, VPS35,
CENPF, ELP3, EMC3, ZWILCH, ROBO1, PUM2, MAP4, ZFR, PKP4, XRCC6, TRIM37, ROCK2, CERS6, EEF1B2, HDLBP, KIF5B, MAP3K20, SYNE2, CHD4, CDK6, PSMD8, LRPPRC, KIAA0319, FANCC, TRUB2,
AKR1B10, EIF4G1, HACD3, TRAM1, WAC, UBB, SIK3, WDHD1, FTL, MGAT5, RPLP1, ALDH1A1, FTO, FKBP2, KIF18B, DCBLD2, RARS1, NSMCE4A, SNX13, ARL6IP1, KCNT2, BRI3BP, MELK, DDX10, ARHGAP11B,
ATP5F1B, RPTOR, LATS1, CAPNS1, PHACTR4, SPAG9, UBE2G1, WDR20, ARTN, ERBIN, IGFBP4, ABLIM1, DHDDS, AATF, ASCC3, ELF3, SF3B1, AGAP1, CHD1, PLD5, NCOR1, PTMS, PTP4A2, BSG, APLP2,
PIK3CB, FRAS1, LHFPL2, GAPDH, PDE10A, ADGRE5, MCM4, PDZD8, KIAA1549, TPI1, TBCE, U2SURP, DOCK5, GCLC, PCDH9, SETX, PUS7, KHDC4, PTK2, CEP128, BDP1, KIF4A, HMG20A, TRPM7, CERT1,
PDLIM5, SEPTIN6, EPB41L1, ATP8B1, KIF13A, MPP3, CAVIN1, UBE2D2, RNF149, ABTB3, CLPTM1, CEP112, ASPM, FANCI, MISP, CSE1L, HECTD1, PA2G4, P4HB, AKR1C1, YME1L1, ACLY, SURF4, FRK, CD81,
RLF, ASPH, MORF4L1, QKI, MRTFA, ITGB1, CENPE, PSPC1, RPL23A, CTCF, ZNRF3, SLIT3, CCDC88A, PTGES3, ARL15, NUP107, NUAK2, PTPRA, CAV1, TANGO6, HAUS6, PLEC, AGO2, HNRNPU, RBM15,
MLLT3, PPIB, TUT7, SCAF11, LIMS1, SEPTIN9, RFWD3, UBTF, GNPDA1, SMAD3, NTRK3, CLIP1, CSNK2A2, ALDH3A1, ACTN1, UTP20, NEO1, MYO10, NUP155, NCAPD2, LRIF1, TEAD1, CHD9, NFATC2IP, TPX2,
ATP1B3, DGKG, FAF1, CST3, FANCM, PRKDC, WDR72, AFG2A, CAPN15, FLNA, SETD2, KBTBD2, SF3B3, PEDS1, RNF213, TTLL10, CCT4, TOP2A, ANAPC16, ZC3H18, TTC28, RSF1, E2F3, WWC2, RPL19,
DUSP16, RICTOR, LPIN1, RCC1, ANXA1, ZMYM4, DECR1, CCND1, RPSA, AKR1C3, TJP1, LOC112694756, RAB3GAP2, HNRNPL, PDE4B, SLC25A2, TBK1, GRB10, CRIM1, DHX57, RAD18, KRT7, NCBP3, PRDX1, RPS2,
KNTC1, LGR4, POLK, TASOR2, PKM, TUBA1B, NUSAP1, ABL2, SET, PTGS2, DEK, EIF2S2, FUS, CUL1, EVI5, BRIP1, TOMM70, RBMX, RAB10, MARCHF8, TPR, PPP2R5C, USP14, MAML3, KDM6A
